# CRCGN011_HEPG2_24H:A18

Organism: Homo sapiens
Source: Harmonizome dataset Carcinogenome Chemical Perturbation Carcinogenicity Signatures
Set type: small molecule perturbation
Association: gene-small molecule perturbation associations by differential expression of gene following small molecule perturbation
Measurement: gene expression by L1000 assay

m-phenylenediamine.2hcl 1.25 um perturbation at 24 h in HEPG2 (Carcinogenome)

Increased expression (27):
- CSK (C-terminal Src kinase)
- P4HTM (prolyl 4-hydroxylase, transmembrane)
- MYLK (myosin light chain kinase)
- LCN2 (lipocalin 2)
- HOXA10 (homeobox A10)
- MINDY1 (MINDY lysine 48 deubiquitinase 1)
- PEX11A (peroxisomal biogenesis factor 11 alpha)
- CASP2 (caspase 2)
- CXCL2 (C-X-C motif chemokine ligand 2)
- TLR4 (toll like receptor 4)
- LYN (LYN proto-oncogene, Src family tyrosine kinase)
- GSTZ1 (glutathione S-transferase zeta 1)
- EPHA3 (EPH receptor A3)
- IGHMBP2 (immunoglobulin mu DNA binding protein 2)
- CCNF (cyclin F)
- COQ8A (coenzyme Q8A)
- MAPKAPK5 (MAPK activated protein kinase 5)
- EVL (Enah/Vasp-like)
- HOXA10-HOXA9 (HOXA10-HOXA9 readthrough)
- NMU (neuromedin U)
- LRIG2 (leucine rich repeats and immunoglobulin like domains 2)
- ELAC2 (elaC ribonuclease Z 2)
- POLE2 (DNA polymerase epsilon 2, accessory subunit)
- FASTKD5 (FASTK mitochondrial RNA regulator 5)
- TMEM109 (transmembrane protein 109)
- EZH2 (enhancer of zeste 2 polycomb repressive complex 2 subunit)
- HELLS (helicase, lymphoid specific)

Decreased expression (24):
LDHD, ADI1, FABP5, SLC7A5, PCNA, USP6NL, YME1L1, ST6GALNAC2, PEG10, CCNB2, HMGCS1, TWF2, NRIP1, GNAS, HMG20B, GNA11, OXA1L, DDA1, PKIG, RALA, SENP6, RNF167, RAD51C, NPDC1
